BRD-K76401790_JNK-IN-5A_HA1E_24_h_0.12_um
Homo sapiens, Harmonizome dataset LINCS L1000 CMAP Signatures of Differentially Expressed Genes for Small Molecules

Set type: small molecule perturbation
Association: gene-small molecule associations by differential expression of gene following small molecule perturbation
Measurement: gene expression by L1000 assay

Increased expression (19):
1060P11.3 C1QA CCNA1 DDX17 EIF4G1 EPB41L4B EREG FOSL1 H1-0 H1-2 H2AC6 H2BC12 H2BC12L ITGA6 LMO3 NFIB SELENOP TWF1 WWP2

Decreased expression (50):
- OLFML3 (olfactomedin like 3)
- CA12 (carbonic anhydrase 12)
- SPARC (secreted protein acidic and cysteine rich)
- SERPINA3 (serpin family A member 3)
- QPRT (quinolinate phosphoribosyltransferase)
- S100P (S100 calcium binding protein P)
- FSTL1 (follistatin like 1)
- SEPTIN6 (septin 6)
- MEIS2 (Meis homeobox 2)
- AQP3 (aquaporin 3 (Gill blood group))
- CEACAM6 (CEA cell adhesion molecule 6)
- CXCL12 (C-X-C motif chemokine ligand 12)
- MAGEA3 (MAGE family member A3)
- CDH11 (cadherin 11)
- SERPINB9 (serpin family B member 9)
- ANXA6 (annexin A6)
- GULP1 (GULP PTB domain containing engulfment adaptor 1)
- RAB25 (RAB25, member RAS oncogene family)
- PPP1R3C (protein phosphatase 1 regulatory subunit 3C)
- SLC1A1 (solute carrier family 1 member 1)
- PGM1 (phosphoglucomutase 1)
- STK39 (serine/threonine kinase 39)
- S100A7 (S100 calcium binding protein A7)
- NREP (neuronal regeneration related protein)
- EPHA3 (EPH receptor A3)
- PROM1 (prominin 1)
- KRT13 (keratin 13)
- P4HA2 (prolyl 4-hydroxylase subunit alpha 2)
- KCNE4 (potassium voltage-gated channel subfamily E regulatory subunit 4)
- DNAJB6 (DnaJ heat shock protein family (Hsp40) member B6)
- PLPP3 (phospholipid phosphatase 3)
- UBE2A (ubiquitin conjugating enzyme E2 A)
- POLG2 (DNA polymerase gamma 2, accessory subunit)
- TFF1 (trefoil factor 1)
- NDN (necdin, MAGE family member)
- TMEM97 (transmembrane protein 97)
- COL1A2 (collagen type I alpha 2 chain)
- IGFBP5 (insulin like growth factor binding protein 5)
- IGFBP3 (insulin like growth factor binding protein 3)
- ECM1 (extracellular matrix protein 1)
- PTGIS (prostaglandin I2 synthase)
- NIBAN1 (niban apoptosis regulator 1)
- UCHL1 (ubiquitin C-terminal hydrolase L1)
- LRIG1 (leucine rich repeats and immunoglobulin like domains 1)
- BNIP3 (BCL2 interacting protein 3)
- DACT1 (dishevelled binding antagonist of beta catenin 1)
- LRRC17 (leucine rich repeat containing 17)
- RNASE4 (ribonuclease A family member 4)
- MAGEA6 (MAGE family member A6)
- CCDC92 (coiled-coil domain containing 92)
